# BRD-K48670593

Organism: Homo sapiens
Source: Harmonizome dataset LINCS L1000 CMAP Chemical Perturbation Consensus Signatures
Set type: small molecule perturbation
Association: gene-small molecule associations by differential expression of gene following small molecule perturbation
Measurement: gene expression by L1000 assay

Increased expression (198):
RCAN3, PFKFB4, MYH15, CACNA1B, PPARD, DYRK3, MORC4, CHSY1, FLCN, PEG10, KIF16B, RABGGTB, CREG1, PDIA6, CYP17A1, EDN3, AVIL, CYP21A2, HSD3B2, PDIA5, KDM4B, JOSD1, EDNRB, ARMCX3, CDH5,
PTPRE, HERPUD1, PGRMC1, HSP90B1, PHAF1, NR4A2, FKBP1A, ANGPT2, CDH2, UCN, CYP11B1, MBTD1, BAG3, DBH, IL21R, SPAG9, CDKL3, ATRN, KLHL4, ASTN2, DHRS2, NUMB, ATP8B3, SCAI, SLC8B1,
BTG1, OPTN, SPATA31F2P, SGCE, SH2B3, ATG16L1, MKNK2, RPS6KA3, PNRC1, TACR1, HIF1A, ACKR2, NR1H4, TBC1D8B, CTNND2, JMJD6, SPRY4, MKRN3, DDX3X, ITPKB, ZMIZ1, SLC25A5, PLP1, TIE1, SEC61G,
PHLPP2, ABTB2, NEFM, ZZEF1, TCF7, UBE2H, LOC202181, GNAQ, PPP1R15A, ARHGEF18, TTYH1, DMWD, RAB1A, BNIP3L, PDZD2, OPRPN, LRRC19, ATF4, PELI2, CHP2, KCTD5, CYP27B1, PRDM14, AQP8, ZBTB10,
ZXDB, NR4A3, RAB5A, HSD3B1, LPIN1, NAA16, DNAJB9, OAZ1, FLT1, PDK4, ZNF493, VIP, LY9, SCTR, HIVEP1, IFI44L, SNX24, CCR4, CBX4, HSPA12A, EDN1, MFSD12, LDLR, ALAD, IRF7,
FBXW2, THSD7A, GRB10, ZNF706, PNP, SEMA3G, GOLPH3, NPDC1, DYNLT3, SRPX, ACLY, CHORDC1, ADCYAP1R1, CHST7, LSR, RB1CC1, CHRNA6, ZG16, USP36, VDAC1, CCNJL, FN1, HIVEP2, EIF2AK3, DNAJA1,
PDCD6IP, PLK3, WDR48, RORB, PDE8A, SNX29P2, PRKCA, DENND2A, PAWR, ECE1, EHD4, CRYGD, MEX3C, ATXN2L, RTL8C, SAMD4A, ANKRD11, ETV3, PGF, MTUS2, RSRC2, AHCYL2, ITPKC, OXA1L, CANX,
KBTBD11, SPRING1, GAP43, FICD, ALDH7A1, ARL14, PCDH9, CHAT, FANCC, AZIN1, ATXN3, N4BP3, CNN3, CPSF6, MATN2, PLCL1, TRIM9, SDHA, YWHAB, STRAP, ARSF, SNAI1, HS3ST3B1

Decreased expression (241):
FAM66D, STAMBP, KIAA0319, KRT4, ESRP2, C1orf159, PSMB2, CCL16, KRT84, AARSD1, HSP90B2P, MYH2, TNFRSF1B, THYN1, ATXN8OS, UMPS, GZMB, DISC1, CST8, STYXL1, POP4, GZMH, PSTPIP2, CLEC7A, KLRD1,
MIR124-1HG, GPR45, CCR5, ADRB2, APOM, PADI1, HOXA2, AP1M2, FOXA1, CLEC4E, CSTF1, RAE1, KRT13, FGF7, CCNB2, ITGBL1, LEPR, PPM1H, NUP155, FPR2, LINC00472, GYG1, COMP, ATP1B4, CYP2E1,
PRRX2, FXYD3, MIOS, KRT15, ULBP1, CD8B, EIF2B4, DGLUCY, TRIM48, RTF2, AOAH, GSTM5, ZBTB22, IFNG, MRPL11, SLC2A8, KYNU, KAT5, TTC12, FGGY, TRDN, CYP2B6, HLA-DOB, RBMX, GJB5,
COL16A1, SSH3, AKAP5, RUVBL1, LBR, ITIH2, CCT6A, NXPH3, KCNC4, GPX2, TEX12, S100A4, PCDHB8, DRC11, MYF6, NAT10, NELFE, LY6G6D, PYCARD, BMI1, PPP1R17, AHSG, CYP2C9, C11orf68, CSN1S1,
ANAPC15, COA3, YIF1A, APOA2, DHPS, SOAT2, CSTA, GTF2IRD1, IL7, RPA2, RIMS1, NIF3L1, LCMT2, MYOZ1, KLHL41, FBXO40, ITIH3, GRAP2, KRT24, RESF1, DCC, TRIP13, ENO3, CHN2, ZDHHC4,
HMGB3, TMEM161A, DLX5, MYL2, NUDT1, IFNA4, POLR3C, CASP4, PSMB1, MRPL48, CFAP69, ALOX5, BICRAL, LRRC61, TNIP3, ITGB5, CD38, SMPX, CCN6, NUBP1, SAMM50, SERTAD3, ITIH1, GNG13, IL1RN,
BRD3OS, PPP1R7, ANXA4, ERBB4, MCM7, PSRC1, PPP3CB, MLX, STK25, ZFP64, MGMT, HDAC2, PPBP, ATP2A1, CEL, SCAND1, SRBD1, MCTP2, PAGE4, TTC4, HTT, RBM4B, ZNF606, PPL, NAA50,
PF4V1, F2, DYNC1I1, SURF1, APOBEC3G, CUTC, MACROD1, OGFOD3, ATIC, CKM, CACNA1A, MYOM1, PERP, FBLN1, TRIM13, COL19A1, CNDP2, GALNT1, CLEC5A, FCRL2, NSD1, ZBED5, ZSCAN31, DUS2, PKP1,
PSMB6, RWDD2B, CFHR2, FGF23, ZNF532, CIAO1, CSRP3, FPR1, HMGCL, GSTO1, ECM2, ACTR1B, TGM3, AGTR1, MRM2, VOPP1, ABCA6, PSMB7, FASTKD2, CASS4, TPM3, MS4A1, GABRP, SP140, SYT13,
MOK, ELSPBP1, GK3, COPS4, CENPM, STAT4, SLC35A1, DLGAP1, ULK4, INTS8, ANKRD2, DTNB, IQCH, EFHC1, RACGAP1, PAX2
